Perturbed factor: RUNX1 (DataSet_01_159)
Species: Homo sapiens
Database: KnockTF
Method: differential expression after knockdown or knockout of a transcription factor or cofactor; direction is not given

Most changed genes, in the source's order (500):
DPEP1, TM4SF1, MIR21, FOS, RNASE2CP, OLFM4, TSPAN18, FGF16, CD69, CD109, PDE1A, VEPH1, LPAR6, RNASE3, NHSL1, MTSS1, SERPINB9, ROPN1L, LRRC70, CD33, SLC43A3, SERPINB8, EGR1, LCP1, SLC7A11,
SEMA4A, LRRC4, SH3TC2, THSD7A, GPA33, NTSR1, MMP28, CTTN, VNN1, SLC7A5, CIDEB, ALDH1L2, SNX10, TP53INP1, PRKCH, CHAC1, RASSF4, SLPI, PTPN13, TRH, RNU11, FRY, PTPN22, ELAPOR2, ALDOC,
ANXA1, ULBP1, ARHGEF3, FBXW7, RFLNB, OSBPL10, PLIN2, PTGS2, RNASE2, SIGLEC12, PTPRC, FOLH1, KCNAB2, NR4A2, CEP68, C5, PPIC, MIR223, GPR141, SLC38A1, SIRPB1, LGALS12, CD180, FOSB, GUCY1B1,
STAP1, SLC44A2, HOXA5, PSAT1, STC2, LPXN, NUDT7, CDC42EP3, STING1, GUCY1A1, RHOJ, SLC1A4, BRI3BP, PLXNA4, SLIT2, ADAMTS3, SAMSN1, ZNF436, EDIL3, DPYD, RASGRP4, SESN3, P2RX7, MIR142, NPR3,
RASSF2, RASGRP2, FGD6, ARRB2, DUSP1, SLC2A5, SAMHD1, RCBTB2, PDE7B, DHRS9, BCL6, PTGS1, RBPMS, ITGA3, PLP2, PLCB2, BCL2, LAPTM5, PTPN6, SMAGP, PLEKHA5, SLC28A3, CFAP161, C3AR1, SLC2A3,
PDGFC, WIPI1, PSD4, CBS, ENTPD1, C11orf24, ZC3H12C, MNS1, SNORD54, NLRP3, PTPRM, PLA2G4C, VAV3, GSN, ZBTB8A, CALHM2, FRRS1, NCKAP1, HPSE, MYO1F, GALNT3, ACP3, IL6ST, SQOR, SNORA44,
LBH, ITM2A, PLXDC2, SPECC1, SEMA6A, CASTOR3P, CD74, PHGDH, UTRN, INSIG2, PODXL, SAT1, SNORA14B, GSDMB, SNORA2A, SNORA54, VSTM1, IRX3, TAGAP, TFR2, RAC2, WARS1, LIN7A, P2RY14, RECK,
P2RY13, LRG1, LST1, SNORA38, GCH1, OTULINL, JCAD, ZNF792, JUN, YPEL5, JDP2, TM2D2, SIPA1L2, SLC25A30, LRRC34, SELL, CYTIP, DNAJC12, SLC6A9, NPW, CYRIA, ATP23, PCK2, SLC40A1, KLHL24,
MIRLET7F1, NEK6, USP53, RAB3A, GPT2, ZEB1, ZNF608, POLR3G, ELAC1, PLA2G4A, IRF1, MERTK, PPP1R15A, FMNL1, SNORA14A, CDH3, LPAR1, LOX, IGFBP7, CASTOR2, STK32B, UBA7, HIVEP3, SNORD37, SNORD60,
NIPAL2, CARMIL2, ITGA9, NRM, SPN, SNORA7B, FLRT2, ID1, OTUD1, WDFY4, NOG, TNNT1, SELENOK, AIF1, SNORA19, ZC3H6, PARVG, SNORA13, BMP4, HAPLN1, TRAF3IP3, FGD4, PORCN, PTK2B, ICAM3,
SNORA31, MRC2, PODNL1, EIF4A2, DOK4, ERG, POPDC1, TSPAN7, ITGA6, ARRDC3, C16orf54, SNORD45B, ANK2, CXXC5, MAP1B, TIAM2, HACD4, TGM5, PAFAH2, LPIN2, HCST, CYTL1, LRATD2, THRA, PLEKHA3,
SLC35D2, GRPEL2, SESN1, FYB1, ARHGAP45, GNAI1, MIR221, FLNA, SNORD50A, TP53I3, LRRC18, IGSF10, PHACTR1, SCD5, NFKBIZ, OR52K1, MFSD2A, SNTB1, SELPLG, PLPP5, RAB37, SNRPD3, KLHDC8B, PYCARD, PLAC8,
ZFYVE16, RUNX2, LIMA1, SNORA33, SNORA75, MRPL15, ESAM, SENP7, TASL, ZNF804A, SNORD83A, SNORA37, H3-3B, SLC7A1, SPARC, RNF41, KRCC1, FAR2, PDPK1, LGALS9, SH3RF3, PTGER4, FHL1, GPR65, SNORD12C,
ICA1, TMEM268, KLHDC2, SCARNA9, TARP, TUBE1, ATF4, CST3, DAGLB, MBD5, UNC13B, OSTF1, SNORA52, SEMA4D, CCNQ, USP2, ATP2B4, TBXA2R, CSF2RB, PITPNC1, MOCS2, SERTAD3, ARHGAP4, PCCA, FLJ42627,
MNDA, CD244, GABARAPL2, DNAJB4, SNORA27, CREB5, ZFP36, NLRC4, MIR181B1, ZNF774, FLT3, CCN1, ANPEP, NGDN, CORO6, ACACB, SNORD20, LTBP1, PDE4B, RPL21, YPEL1, IKZF1, GSTA4, RPL21P28, ST6GALNAC3,
KLF6, CARS1, B3GLCT, JMJD1C, SNORD82, IL1RAP, BPI, CNKSR3, SNORD31, ATP5MG, RHOF, HSPG2, TNFAIP8, GSTM2, PLSCR4, TAF11, MTF2, SNORA16A, SPIN4, DNAJC1, NTAN1, SLC39A14, LCP2, NOTCH2, RTN1,
UQCRHL, KLF7, SH2D2A, DNASE1L1, CD200, SPI1, TSKU, KYAT1, CTSF, PTK2, PSMA6, SHANK3, TMEM63C, GTF3C6, GPR84, GIMAP2, TPSAB1, CASK, GRAP, ADAMTS4, RAC3, SCPEP1, PAFAH1B3, PFN2, VLDLR,
TSEN15, MIR15B, SNORD27, SCD, EIF4EBP1, ANTXR2, HAX1, ARK2C, ATP8B4, GDPD1, TENT5C, CMBL, CD226, TBC1D30, SNORD34, DHRS11, ABHD11, TBC1D2B, CLCN3, CNST, MYO18B, ATP11C, FLVCR2, PIP5K1B, PHTF1,
CDT1, SORL1, CHD7, RGS12, CLDN12, SELENON, SNCA, ABCD3, CSF1R, PRELID1, FKBP11, MPP1, GNS, PSME2, ZNF776, KHK, FNBP1L, COLQ, VDR, NDUFC1, SNX33, FZD2, MYG1, IKBKE, IP6K1,
PINK1, SLC3A2, SNORD43, PLD4, SNORD59B, TWF2, GSTM1, KCNQ4, ACSS1, EDEM1, CEP70, SP100, MIR155HG, BCAT2, H2BC3, DNASE1, SNORD25, DNASE2, SCARNA7, TRPM2, SNRK, GRK6, TBC1D8, CCDC62, SPTAN1
